# Bulk U2Os Small Molecules GSE120222 6

Organism: Homo sapiens
Source: Enrichr library RNAseq Automatic GEO Signatures Human
Set type: genes differentially expressed between conditions of a GEO RNA-seq study

Up-regulated or higher (250):
MYEOV, CPNE5, PHLDA1, SLC1A5, ARSJ, STING1, FAT3, ARHGAP25, TAFA5, TMEM165, PMAIP1, PRKCE, EZR, HK2, PALD1, SPX, KHDRBS3, NIBAN2, RAC2, PMEPA1, CCN1, SOWAHC, SLC7A1, ZNF853, PRKXP1,
STK24, UPP1, AGO2, CTBP2, SESN2, SPRY2, KCTD15, CHST2, EMP1, G0S2, EXOC3L2, DNAJB6, RP11-108M9.5, ANKH, KRT33B, SERPINB8, WT1, RELB, CCND1, SH3RF3, WDFY2, PER2, MID1IP1, TMEM268, ITGB5,
DESI1, WARS1, VEGFA, UBASH3B, SARS1, TOR4A, TIMP1, ADCY8, KIF9, S100A16, KRT81, RHEBL1, DLC1, SYNE3, ZFAND2A, NTRK1, SH2B3, MEF2D, EPHA2, LAT, SDCCAG8, AC241377.1, QNG1, EIF4EBP1, SLC25A37,
PTX3, TMEM79, FAM167A, ARHGEF2, TNFAIP2, PTPN7, DBNDD2, CTNNBIP1, SYNJ2, ESM1, ARMC9, KIF21B, PRR13, AEN, NR4A1, BEGAIN, IFFO2, PSPH, NOB1, MYADM, SVIL2P, CHRNA9, PLXNA2, BCL2L1, SH3KBP1,
CBFB, SKI, ZFP69B, TPBG, PLSCR1, FOSL1, IL17RD, ETV4, MDFI, NCK2, ITPRIPL2, CASS4, DDIT3, GNG11, EVA1A, PXN, TRIB2, DNMBP, TNFRSF10B, SLCO2A1, IER3, UBAC2, YARS1, FAM90A12, TMOD1,
THBS1, FAM43A, MCL1, SELENOP, AC004231.7, FMNL1, CATSPER1, RIOX2, PDLIM4, TNFRSF1A, ZNF697, SHMT2, ZFAND3, BDNF, ELK3, DCLK1, CES1P2, RGMB, RP11-763B22.3, NKX3-2, ASB1, OLIG2, CHAC1, RASGRF1, POLR3F,
CHST11, NRP1, CDH11, PRNP, C10orf55, WWTR1, TMEM200A, SLC7A5, CIMIP2C, TBC1D10C, ITPRIP, KICS2, HMGA2, TBL1X, OSCAR, KCNN4, RGS16, MMP3, IER2, GRAMD1B, TNFAIP1, ATP13A2, TRIB1, HOXB2, DR1,
TRIB3, CACNA2D4, OTUB2, EREG, PCDH7, SPRED2, NTSR1, CEBPB, ARHGAP31, MUC12, GPR3, PHC2, DUSP5, SPRED3, RP11-705C15.2, GRB10, KLF2, ADAMTS17, RHOF, SPRY4, MT2A, MAFF, RFT1, ERN1, CORO2B,
CCN2, EFHD2, IGFBP4, RFTN1, SOX9, CH17-472G23.2, SMOX, SLC3A2, BHLHE40, LORICRIN, GLRX, NEDD4L, TSC22D3, ADAM19, TMEM154, CARS1, CYP4F11, GALNT9, NLRP3, MYC, ETV5, ACP7, NFKBIE, MYCT1, KCNN3,
ADM2, PLAU, RABL2B, PLEK2, SMAGP, LAPTM5, METTL2A, PITPNC1, CHIC2, PLK3, ARHGAP30, PDE12, TNS4, CDC42EP1, ANTXR2, MED10, HOXB3, UBALD2, SH3TC1, MICD, PTTG1IP, ROBO4, RRS1, EGFR, NNMT

Down-regulated or lower (250):
ABCA13 ABCC5 ABCG4 ABHD15 ABLIM1 ACKR3 ADAMTS1 ADAMTS12 ADCY5 ADGRG1 AFF2 AKAP5 AMOT AMPH AP003068.18 AR ARID5B ARL17A ARMH4 ARSI ASAP3 ASXL3 ATP1A2 ATP2B4 BCL2L11
BHLHE41 BMF BTN3A3 C1orf226 CA12 CA2 CABP7 CACHD1 CAMK1D CAP2 CASTOR2 CASTOR3P CCDC80 CCDC85A CDCA7L CDK15 CDON CECR2 CELSR2 CFAP251 CGNL1 CHD6 CHRNB4 CNKSR3 CRISPLD1
CSDC2 CTTNBP2 CXXC4 DAAM2 DACT1 DAPK2 DCBLD1 DCHS2 DEPP1 DIP2C DIXDC1 DOP1B DTNA EBF1 EDA EDN2 ENO2 EPB41 EPB41L3 EPHA5 ERBB3 FAM13C FAT4 FGFR2 FHIP1A
FLVCR2 FOXS1 FRMPD1 FZD4 GAB1 GAREM1 GBP2 GPER1 GPR161 GPR162 GPRC5B GPRIN3 GRID2IP GRIP1 GUCY1A2 GYG2 H3C14 H3C15 HEG1 HOXA5 HOXD11 HSPA12A HSPB8 HTR2A HTR3A
HTT HUNK IGFL2 IGSF11 IL22RA1 INSR ITGB8 ITSN1 JAG2 JAKMIP2 KANK2 KCNA2 KCNH2 KCNJ8 KCNMB4 KIAA0319 KIAA1217 KIF5A KLF11 KSR2 LBH LDLRAD4 LGI3 LHX4 LMOD1
LRP4 LRRC37A15P LRRC37A2 MAF MAML2 MAP1A MAP2K6 MCM4 MED15P6 MYB MYOCD MYT1 NAP1L3 NDRG2 NEBL NEDD9 NEK10 NOS2 NREP NUAK1 NYNRIN PALLD PBX1 PCDH18 PCDHA12
PCDHB14 PCDHB16 PCDHB5 PDLIM1 PEG3 PHACTR4 PHF21A PHLPP1 PKD1L2 PLCE1 PLEKHA7 PLPPR1 PPM1H PPP1R16B PRKD1 PTCH1 PURG RAB11FIP1 RAB2B RAB30 RAET1G RARG RASD2 RASSF4 RBM4B
RCAN2 RFPL4A RHBDL3 RHOBTB1 RNF150 RP11-294C11.10 RP4-682C21.2 SCN1B SEPTIN3 SERTAD2 SFRP4 SLC17A7 SLC22A23 SLC22A5 SLC2A12 SLC2A4 SLC60A1 SLC6A16 SLC9A3P2 SLC9A4 SLITRK2 SNX18P25 SORBS1 SORL1 SOX4
STARD5 STON2 STOX2 STYK1 SYNGR3 SYT2 SYTL4 TANC2 TBX10 TBX5 TCAF1 TCF4 TET1 TGFB3 TGFBR3 TIAM2 TLCD1 TMC5 TMEM100 TMEM176A TMEM178B TMEM37 TMEM63C TNIK TNRC6B
TNS3 TP53INP2 TPM1 TRO TSHZ2 TTC39A TUB USP43 UTRN VANGL2 VASH2 VSTM4 VWA5A VXN WNT11 WNT4 ZCCHC2 ZFHX4 ZKSCAN3 ZMYM3 ZNF608 ZNF618 ZNF69 ZNF80 ZNF827

Study: GSE120222
